# MGS678 Human vast lat sedentary old v young GSE9103

Organism: Homo sapiens
Source: Enrichr library SysMyo Muscle Gene Sets
Set type: genes differentially expressed in disease samples or models against controls
Resource: http://sys-myo.rhcloud.com/

Down-regulated or lower (15):
- ASB12 (ankyrin repeat and SOCS box containing 12)
- BPGM (bisphosphoglycerate mutase)
- CXCR3 (C-X-C motif chemokine receptor 3)
- DMRT2 (doublesex and mab-3 related transcription factor 2)
- EFEMP2 (EGF-like fibulin extracellular matrix protein 2)
- FAM171A1 (family with sequence similarity 171 member A1)
- FAM178B (family with sequence similarity 178 member B)
- HOXB2 (homeobox B2)
- MAJIN (membrane anchored junction protein)
- MLEC (malectin)
- OR7E47P (olfactory receptor family 7 subfamily E member 47 pseudogene)
- RFLNB (refilin B)
- SLC16A3 (solute carrier family 16 member 3)
- VLDLR (very low density lipoprotein receptor)
- WWP1 (WW domain containing E3 ubiquitin protein ligase 1)

Study: GSE9103
